# CPC009 PC3 6H-BRD-K82732294-10.0

Organism: Homo sapiens
Source: Enrichr library LINCS L1000 Chem Pert
Set type: genes differentially expressed after treatment with a drug or compound
Resource: https://clue.io/

Up-regulated or higher (42):
AASS, MAN2B1, AMACR, ERLIN1, PHGDH, NR0B2, SMNDC1, DICER1, IL27RA, PTK2B, IGHM, CDC25B, REEP4, CDHR1, CHRNA2, POLG2, NR0B1, HSP90B1, FNBP1, MNAT1, BSPRY, CNTN1, HNF4G, LSM14A, DNAH9,
SMC1A, RPA1, AKAP8L, RREB1, PTMA, CCL25, NPEPL1, NREP, HLTF, ADH5, UBE3B, SLC27A3, ZNF586, ALDOB, ATP2C1, CAPN7, AKAP9

Down-regulated or lower (29):
DDX3X, CARMIL1, ACSBG1, CALU, AFM, ADK, PPFIBP2, RPS16, GFAP, B4GALT4, CLN3, MAPKAPK2, RECK, NUS1P3, STAT5B, ADAMTS7, HLA-DMA, DUSP3, LINC01565, CHN2, ZYX, TP53BP1, YRDC, SPAG7, CAMK1G,
RUVBL1, LSR, BBS10, APIP
